Organism: Homo sapiens
Source: Enrichr library LINCS L1000 Chem Pert
Set type: genes differentially expressed after treatment with a drug or compound
Resource: https://clue.io/

Up-regulated or higher (43):
AREG, AURKA, CXCL14, DDIT4, DLC1, DPH2, EDNRB, EPAS1, EPCAM, GAGE3, GALNT2, GPM6B, H2AC6, H2BC12, H2BC12L, H2BC5, H2BC8, H3C10, IL6R, KCTD5, KIF20A, KIF23, KLF6, KPNA2, MAGEA1,
MAGEA12, MAGEA3, MAGEA6, NNMT, NPTX2, ODC1, OSBPL3, PDIA5, PROM1, PTHLH, RBM25, RRS1, SH2D1A, SLC7A5, STXBP1, TGFBI, TRBC1, VDAC1

Down-regulated or lower (48):
CYB5A, FIS1, TNFSF10, FXYD3, NT5E, KRT6A, PIK3C2B, TACSTD2, SERPINB5, BID, RETREG1, SEMA3C, TSPO, COL3A1, UCHL1, ETV1, FRY, S100A2, ALDH3A2, HOPX, MME, TLE4, BASP1, SERPINB2, MTMR11,
CLCA2, PLAC8, COL5A2, GSAP, AGR2, WASHC4, LAMA4, AZGP1, GPX1, TMEM45A, GALNT7, S100A8, SMPDL3A, ASCL1, RNASE4, WNT5A, SLC2A10, NPY, SPINK1, ALOX5, RGS5, NOL3, IL1RN

Set: LJP009 PC3 24H-MLN-8054-0.37
